NIPA1
Homo sapiens, CM4AI KOLF21J CRISPRi Gene Perturbation Atlas, Harmonizome

Up-regulated genes (281):
A3GALT2, ABCA8, ABCB11, ACSL1, ACSS1, ACVRL1, AGER, AGT, AKNA, ALAS2, AMDHD1, AOC2, ARHGAP15, ATG4A, ATXN2L, B4GALNT4, BEST1, BEST2, BMP2, BOLL, BRICD5, BRINP3, BTBD18, BTN1A1, C10orf90,
C11orf87, C1QBP, C1QL3, C3orf22, C4orf33, C9orf43, CASP6, CATSPERH, CCDC121, CCDC185, CD248, CD74, CDH9, CELF3, CFAP157, CHRM1, CHRNB2, CIITA, CLCNKA, CLEC18A, CNNM1, COL17A1, COPS3, COPS8, COX6B2,
CPA2, CRYBG1, CSRNP1, CTAGE9, CTSF, DCAF5, DENND6B, DIO2, DMRT1, DPH1, DRP2, DSCAM, DTX1, DYRK3, ECE2, EEA1, EIF1AD, ELFN2, EPO, ERFL, ERGIC1, ERN2, ETFA, EXOC8, EXOSC8,
FAM131B, FAM229A, FAM240C, FCER1G, FCHSD2, FLNC, FMO5, FUCA1, FXN, GAD2, GAL, GALNTL6, GCM1, GDPD5, GGT1, GNAS, GNAT2, GOLGA4, GOLGA8K, GOLGA8R, GPATCH11, GPNMB, GPR157, GPR179, GPR62,
GPRC5A, GRM6, GTSF1, H2AC11, H2BC12, H2BC17, H4C12, HBQ1, HLA-DPA1, HNRNPF, HNRNPUL2, HRH4, HSF5, HUS1B, IDS, IKBKG, IL19, IL37, INHBC, INSL6, IRAG2, ITGA10, ITGB1, ITGBL1, JMJD4,
JUNB, KASH5, KCNJ1, KCNK15, KCNS1, KDM8, KIF13A, KLHDC1, KPNA7, LCAT, LECT2, LHX1, LHX8, LPAR5, LRRC8E, LTBR, LYNX1, MAB21L1, MICAL2, MMP10, MMP13, MROH6, MRPL10, MRPL16, MRPL53,
MSX1, MYBL2, MYBPHL, MYO18B, MYOCOS, MYOF, MYT1L, NAE1, NCOR2, NIM1K, NKPD1, NOB1, NOC4L, NOXA1, NPIPB15, NPIPB7, NR1D1, NSA2, NTMT2, NUP88, NYX, OR2AG2, OR52A1, OR5P3, OSBPL7,
OTUD3, OXCT2, PARP10, PCDH7, PCDHGA1, PCDHGA5, PGAM2, PGAM5, PGM5, PHOSPHO1, PIGH, PINK1, PLB1, PLCXD2, PLGLB2, PNMA5, POLI, PPEF1, PRPSAP1, PRRT4, PRSS22, PSEN1, PTCH2, PTMA, PVALEF,
RAB20, RABGGTA, RELN, RGPD4, RGPD5, RIMOC1, RIOK1, RNF113B, RNF168, RNF180, RPS23, RRP1B, RTN3, S1PR1, SCG2, SCNN1G, SCYL1, SELENOS, SEMA7A, SFPQ, SLC17A2, SLC17A8, SLC24A4, SLC35B1, SLC35H1,
SLC39A12, SLC44A4, SLX1A, SMG6, SMIM29, SMPD1, SNAP25, SOX7, SPATA31A6, SPATA32, SPINT2, SPOCK2, SPX, STON2, SVOPL, TAL2, TBX10, TEX2, TEX35, TLCD5, TMC8, TMEM109, TMEM121B, TMEM190, TMEM191C,
TMEM221, TMEM231, TMEM272, TMOD4, TMSB15C, TNFRSF13C, TNNI3K, TNPO3, TNR, TOR4A, TREH, TRPM1, TRPM6, TSHR, TSNAXIP1, TSPAN16, TTC29, UPP2, UTP14A, VPS37D, VWA7, XRCC4, YIPF7, ZBTB16, ZKSCAN3,
ZNF184, ZNF396, ZNF398, ZNF555, ZNF668, ZPLD1
